Organism: Homo sapiens
Source: Harmonizome dataset Tahoe Therapeutics Tahoe 100M Perturbation Atlas
Set type: drug perturbation
Association: gene-drug perturbation associations by differential expression of gene following drug perturbation
Measurement: gene expression by RNA-seq

Increased expression (100):
GAPDH, HSP90AB1, HSPA5, HSP90B1, FTH1, LDHA, EREG, RPS6, TXNIP, GOLGA4, DSPP, FAM13A, HSPD1, RPS12, RPS2, MDM2, RPL12, EEF2, AREG, GPRC5A, EIF1, TNFRSF10B, FOS, RPS8, RPLP0,
EZR, KIF5B, RPL26, P4HA1, GDF15, DDIT4, ZNF292, MLEC, RACK1, RPS3, RPLP1, SLC12A2, RNF43, RPL11, RBPJ, CANX, DSTN, TIPARP, ANXA1, RNF145, PTBP3, GARS1, GFPT1, NPM1, EPCAM,
KMT2E, RPS19, APLP2, B2M, FHIP1A, TXNRD1, RPL37A, RPL7, ENO1, MXI1, RPL13A, FTL, LOC102724023, EPRS1, PRELID2, PABPC1, TMBIM6, LOC112694756, RPS27, LIMA1, UBC, TRIM2, RPL18, MUC13, NAMPT,
ANKRD11, KTN1, TM9SF3, RAB3GAP1, TGFBR2, RPS23, NEK7, PTEN, VEGFA, RLF, YWHAZ, RPL23, AKAP9, MTHFD2, GPBP1, TAF1D, VMP1, MBNL2, RPL32, WDR45B, TPD52, CSDE1, PTPRR, PCDHB16, EIF3A

Decreased expression (100):
NPSR1, CD55, GMDS, GRIN2B, NALF1, ONECUT3, GREB1L, ANTXR2, ASPH, CEMIP, ACTG1, AGAP1, PITPNC1, TMSB10, FLNB, AHNAK, PTPRK, PSD3, ALCAM, SLC35F3, FAT1, LAMA4, TPT1, MAML3, EGFR,
ST3GAL1, ACTN4, ITGA6, KRT8, MYO1E, PTMA, MUC5AC, IMMP2L, VCL, MPRIP, DCBLD2, EXT1, SAMD5, RNF217, BACE2, B4GALNT3, FERMT1, PPP3CA, SH3D19, SVIL, DDX5, PARD3, CEACAM5, NAB1, LPP,
SMYD3, EHBP1, GNB1, RAD51B, LRCH1, MACF1, ATP1B1, SOX4, ITGA2, CMIP, SLCO1B3-SLCO1B7, IGF1R, F3, FRMD5, DENND1A, SLCO1B3, RAB10, FUT8, ABR, PDE4D, RCOR1, KRT18, MED13, SLC2A1, MYH9,
HNRNPU, TFF1, PMEPA1, PDLIM5, PHLDB2, HSPG2, CCND1, FHIT, MGAT5, OSBPL10, MSI2, DIAPH2, HMGB1, PLEC, BCAT1, LSAMP, MT2A, SLC5A3, DIP2B, EFNB2, ANO1, KDM4C, VCAN, ANKRD10, ASAP2

Gene list: Erlotinib_LS 180
Erlotinib perturbation in LS 180 cell line (Tahoe Therapeutics)
